# Dacarbazine

Organism: Homo sapiens
Source: Enrichr library LINCS L1000 Chem Pert Consensus Sigs
Set type: genes differentially expressed after treatment with a drug or compound
Resource: https://maayanlab.cloud/sigcom-lincs/#/Download

Up-regulated or higher (246):
A2M, AAMDC, ACOT13, ACTB, ADH5, AGA, ANG, ANXA1, APOBEC3G, APOC2, ARG1, ARG2, ARL3, ARMCX2, ARPC5, ASF1A, ATG5, ATP6V1D, BBOX1, BCL11A, BIN2, BLVRB, C3, CA14, CA2,
CAMK2N1, CANT1, CAPG, CASP1, CCK, CCL2, CCNB1IP1, CD48, CD53, CD74, CD99, CDC20, CDC42, CDKN3, CDSN, CENPX, CFB, CFH, CHL1, CHN1, CHN2, CLCA4, CNPY3, COMMD10, COMMD8,
CSNK2B, CST6, CUTA, CXADR, CXCL10, CXCL14, CYB5A, CYBRD1, DAXX, DAZAP2, DDX60, DEFB1, DHRS9, DMAC2L, EAF2, ECI2, EEF1E1, EMX2, ERGIC2, EVI2A, FABP5, FABP7, FRZB, FZD5, GDE1,
GGH, GJA1, GLO1, GNAS, GOLT1B, GPR37, GSTO1, HAPLN1, HBD, HILPDA, HINT1, HLA-B, HLA-DRA, HLA-F, HOPX, HOXB2, HOXB6, IFI27, IFI35, IFI44, IFI44L, IFI6, IFIT1, IFIT3, IFITM1,
IFITM2, IFITM3, IGFBP2, IL2RB, IMPA2, ISG15, ITGA4, ITGB3BP, JPT1, KLK6, KLK7, KRT1, KRT10, KRT14, KRT16, KRT2, LAMP5, LAT2, LCP2, LGALS1, LGALS3, LIPT1, LRRC17, LSM2, LST1,
LY86, LY96, MAP2K6, MCM6, MDK, MEA1, MED21, METTL5, MNAT1, MPZL2, MRPL13, MRPL15, MRPL40, MRPL58, MRPS7, MS4A12, MT1E, MT1F, MUC16, MX1, NAT1, NELFE, NMI, NNMT, NOTCH3,
NQO2, NREP, NRN1, NUP85, NVL, NXT2, OAS1, ORC4, PAK1IP1, PCK1, PDCD10, PEA15, PECR, PEX2, PFDN5, PIGC, PLAAT4, PLGRKT, PNOC, POLE2, PPIC, PRDX2, PRPF4, PSAT1, PSMA2,
PSMA3, PSMB9, PSMD10, PTPRZ1, PYCARD, RARRES2, RBP1, RIDA, RLN1, RNASE6, RNASEH2A, RNF14, RNF5, RPA2, RPA3, RPL36, RPL36AL, RPRD1A, RSAD2, RTP4, S100A2, S100A4, SAR1B, SCGB2A1, SCP2,
SELENOP, SELL, SERPINE2, SGCB, SGMS1, SHROOM2, SKP1, SLC47A1, SLC4A4, SMYD2, SNAP25, SPINK5, SPON1, SPRR1B, SSR1, SST, ST6GALNAC2, STEAP1, STK17A, TANK, TCEAL9, TEX30, THY1, TIMM9, TMEM126B,
TMEM14B, TMEM230, TNFSF10, TPGS2, TPST2, TRAPPC3, TSPAN6, TTC1, TUBB2A, TXN, TXNDC9, UCHL1, UFD1, UGP2, WFDC2, YIPF5, ZG16, ZIC1, ZNF277, ZNF32, ZNF43

Down-regulated or lower (242):
AACS, ABCC1, ACADVL, ACKR3, ACSL1, ACSL3, ADGRG6, AGR2, ALB, ANO1, ANXA3, ARGLU1, ARID4B, ATAD2B, ATP1A1, ATP2A2, ATP2B1, BAG3, BASP1, BAZ2B, BRD1, BTBD3, C7, CACNA1D, CAPN6,
CCNL1, CDK11A, CDK17, CDKN1A, CDKN2AIP, CEACAM6, CFD, CHD4, CHRDL1, CHST15, COL14A1, COL9A3, CRISP3, CRISPLD2, CSDE1, CSPP1, CUX1, CXCL1, CXCL2, CXCL3, CXCL5, CYFIP1, DAPK1, DBN1, DDX17,
DDX3X, DHRS2, DHX9, DLC1, DLK1, DMXL2, DNAJC12, DOCK9, DPYSL2, DRAM1, ECM1, EEF1A2, ELANE, ENTPD4, FABP4, FBP1, FBXW12, FGG, FLII, FMO2, FOXJ3, GAPDH, GAREM1, GATA2, GCH1,
GGT1, GLS, GNG11, GOLGA8A, GRK5, HIPK1, HNRNPA1, HNRNPDL, HOXA5, HSPA1A, HSPA6, HSPH1, ID1, IFRD2, IFT81, IGHMBP2, IGSF3, IKBKE, IRS2, ISL1, JAK1, KCNS3, KHDC4, KIF2C, KLF2,
KLHL41, LAMB1, LAMC1, LHFPL2, LIMCH1, LPIN1, LPL, LPP, LTBP3, LTBP4, LUC7L3, MAGEA12, MAGEA3, MAGEA6, MAPKBP1, MED13L, MGLL, MLXIP, MMP12, MMP3, MN1, MSANTD2, MSL1, MTUS1, MYB,
MYBPC1, MYO5C, MYO6, NADK, NCOA1, NCOA3, NEFM, NFAT5, NKTR, NKX2-1, NOTCH2NLA, NPC1, NPIPA1, NRP1, NSDHL, NUCLEOLIN, NUP58, NXF1, ODC1, ORM1, PABPC4, PAN2, PBX1, PCDH9, PDE10A,
PDE4DIP, PDE8B, PDLIM5, PDZK1IP1, PELI1, PENK, PFAS, PFKFB3, PFKL, PFKM, PHIP, PLCB4, PLEKHM1, PLXNB2, PMP22, PNISR, PNKP, POU2AF1, PPM1D, PPP2CB, PROM1, PRRC2C, PSCA, PSME4, PTBP2,
PXDN, RABEP2, RAPGEF2, RASA4, RBM25, RBM26, RELB, REV3L, RHOBTB3, RIPK4, RPS6KA5, RRAGD, RSRC2, RSRP1, RUFY2, RUFY3, RUNX1T1, S100P, SAFB, SCD, SERPINA1, SFRP1, SGK1, SH3BP5, SIRT1,
SLC35D1, SOBP, SOCS1, SORBS2, SPAG6, SPAG9, SPATA20, SPINT2, SQSTM1, SREBF1, SRPX, SYNM, TARDBP, TBC1D4, TBX3, TCERG1, TENM3, TEX10, TFF1, TLE4, TNFAIP2, TNFSF13, TOB1, TSC22D2, TSPYL5,
TULP4, TXLNA, UGDH, UPF3B, USP13, USP47, USP7, VPS13C, VWF, YTHDC1, ZBTB10, ZC3H7A, ZCCHC14, ZCCHC8, ZNF160, ZNF185, ZNF423
